# Alprenolol

Organism: Homo sapiens
Source: Enrichr library LINCS L1000 Chem Pert Consensus Sigs
Set type: genes differentially expressed after treatment with a drug or compound
Resource: https://maayanlab.cloud/sigcom-lincs/#/Download

Up-regulated or higher (245):
CD40, WEE1, SIRPA, SGK1, DEFB1, PRG2, ALAD, SLC27A3, MAP1S, SLC37A4, CA2, NDRG4, DCTD, HABP2, CKB, TEK, GABBR1, HNMT, GLYAT, COBLL1, RGS5, GSTA4, NFASC, ALDH7A1, EIF5A,
SLC3A1, ACVR1B, PFKM, CDH2, PIK3CD, CRP, RAB3B, M6PR, CDH6, PDGFRA, CYP3A7, MAP3K5, PLIN2, NOTCH2, ABCA1, SPON1, GC, AZGP1, ETNPPL, DLD, MPO, IDH1, GAB2, IRF8, QPCT,
NREP, VCAN, SORBS1, RAPGEF4, IL33, HLF, TEX2, LMNB1, RHOBTB1, CD200, PIN1, TSPYL4, FAM3C, BICC1, SCPEP1, SORBS2, PBLD, BHMT, UGT2A3, LXN, PROM1, CHMP4A, HHEX, AUTS2, TLK2,
KCNAB1, AMACR, TM7SF2, EDNRB, VGF, SCG3, NUSAP1, DCXR, CCDC198, NARF, GREM1, CDH1, CD36, CLC, PDZK1, SUB1, ENPEP, HACD2, DIO1, CXCL12, RBM47, GLDC, ANPEP, TOP1, SLC4A4,
SUOX, CXCL6, CDC42EP4, FASTKD5, GLUD2, SLC27A2, PXDN, DACH1, ASRGL1, FADS3, CXCL9, PHACTR2, ALDH2, NOX4, SLC6A1, APOLD1, HNRNPM, PDE8B, ADGRL2, PTPRO, PTPRE, PLCB1, MCM5, BEX1, RIDA,
SMPDL3A, BBOX1, AFM, ZNF544, WASF3, HELLS, UBR7, FHL1, GSPT2, SLC2A3, DOK5, ATF5, RNASE2, EHD3, NR2F6, PRKCA, ABAT, CDC20, HBD, FTSJ3, ADD3, GSTA1, CYP3A5, SOBP, FABP5,
LGALS4, FBP1, PCLAF, ADAMTS5, SOX9, HMGN3, GALC, ARMCX1, AOX1, TRIB2, LDLRAD4, FRY, SNRNP25, DPYSL2, SLC43A3, KDM3B, NHERF1, RUFY3, FARP1, STUB1, ADAM10, IDH2, A1CF, VIM, ADO,
USP3, ACSBG1, ADGRL4, FCER1A, ZEB2, OSBPL8, PPOX, PPP1R3C, MINPP1, GNAL, RTN1, DIPK1A, RNF128, CSF2RB, BLNK, PRKAR2B, TSPYL5, GCA, PPFIBP2, TNFRSF11B, RABEP2, ASGR2, CCR2, PCSK1N, HGF,
KCNJ16, GLRX, IL17RB, TBL1XR1, SRPK2, SHMT1, TSPAN12, COG2, SLC47A1, NID1, ALDH6A1, CORO1C, ID4, SLC2A2, TMX4, MAOB, ALDH8A1, OSBPL11, ECHDC1, NBEA, ANP32A, CYP39A1, DPYS, CACNA1D, ABCB1,
CSTF2T, MAT2A, MYB, XYLT1, SCN3A, CTNND2, ACAA1, BHMT2, KCTD5, PTPRN2, P2RY14, DDAH1, SLC17A3, ATP6V1A, ACAA2, TF, TLR4, DPP4, SPIB, FSD1

Down-regulated or lower (246):
ABCC4, ACOT9, ACTA1, ACTA2, ADGRG2, ADGRG6, AGR2, AIM2, AKR1B10, AKR7A2, AMPD3, ANO1, ANXA1, ANXA6, APOBEC3G, AREG, ASNS, ASS1, ATF3, ATF4, BAG2, BCAT1, BHLHE41, BIK, BIRC3,
BTG3, C1QA, C1QB, C3AR1, CA4, CALCOCO2, CAMK2N1, CAPN2, CAPN6, CAV1, CAV2, CCL20, CCNB1, CCNG1, CD163, CD52, CD83, CD99, CDCA4, CDH11, CEACAM6, CFD, CHAC1, CHI3L2, CHMP3,
CHMP5, CLEC11A, CLEC2B, COL15A1, COL1A2, COL6A2, COL9A2, COMP, COX17, CRABP1, CSRP1, CST6, CTTN, CXCL13, CXCL3, CXCL8, CYB5R1, CYBRD1, CYP1A1, CYP24A1, CYP26B1, DENND1A, DES, DKK1, DLG5,
DLK1, DMAC2L, DNTTIP2, EDF1, EIF1AY, ELF4, ENPP1, EPHB2, ERAP2, EREG, ERGIC3, F13A1, F2RL1, F3, FABP4, FBN2, FCGBP, FERMT1, FHL2, FKBP2, FOLR2, FOSL1, FXR1, GALNT7, GAS1,
GOLT1B, GPNMB, GPR87, GSTO1, GSTP1, HDLBP, HERC5, HLA-DRA, IDS, IER5, IFI27, IFI44, IFI44L, IFITM1, IGF2BP3, IGFBP3, IL11RA, IL1A, IRS1, ISG20, ITM2A, KLF5, KLHDC10, KLHL21, KLHL24,
KLHL41, KLK6, KYNU, LAMC2, LAMP3, LCN2, LEF1, LHFPL6, LPCAT1, LTBP1, LTBP3, MATN2, MBP, MECOM, MET, MFAP4, MGP, MLPH, MRPL48, MRPS16, MSX1, MTUS1, MUC5B, MYL1, MYOT,
MYRF, NDUFAF3, NLGN4X, NMRK1, NR0B1, NRN1, NSG1, NUDT2, OAS2, OAS3, OLFM1, OLFML2B, OLFML3, OPHN1, OSR2, PAN2, PBK, PCGF1, PCSK6, PDGFC, PEG3, PFN2, PIGP, PIP, PIR,
PLAU, POLR1D, POU4F1, PRDX4, PRKCQ, PTGS2, PTN, PTP4A3, QPRT, RAB38, RABAC1, RARRES1, RBP1, RGCC, RGS10, RNASE1, RPIA, RPL36, RYR1, S100A2, S100P, SAT1, SCD5, SELENOP, SEMA3A,
SEMA3B, SEMA3C, SFRP4, SLC7A11, SLPI, SMARCD3, SMPX, SNAI2, SPAG1, SPARCL1, SRPX, SRPX2, STARD13, SYNE2, TBC1D31, TCTA, TENT5A, TFAP2A, TFAP2C, TFPI2, TGFB1I1, THBS4, TIMM9, TLE2, TMBIM1,
TNNC1, TNNI1, TNNT1, TOMM34, TSC22D3, TWIST1, TYROBP, UAP1, UBAP2, UQCR11, UXT, VPS28, VPS37B, VSIG4, VWF, WDR45, WIF1, WT1, WWC3, XAF1, XPOT
